Organism: Mus musculus
Source: Enrichr library SysMyo Muscle Gene Sets
Set type: genes differentially expressed in disease samples or models against controls
Resource: http://sys-myo.rhcloud.com/

Down-regulated or lower (159):
Kcnk10, Ly86, Fcgr1, Taf1b, H1f0, H2-Ab1, Ebi3, Camk1g, Poc5, Ccdc63, Ube2l6, Pccb, Camkmt, C3ar1, Msantd3, Mt2, Mustn1, Gsdme, Tti1, H2-Eb1, Apba1, Ift56, Hs3st5, Clec2d, Tyrobp,
Cnn1, Psma1, Tpsab1, Pdk2, Fnip2, Ms4a6b, Siglech, Glycam1, Gabarap, Ogfr, Fxyd5, Hira, Tusc3, Rbm38, Rtn4, 2310065F04Rik, Laptm5, Hmgcll1, Gas2, Rfk, Klf5, Thbd, Ift20, Msx1, St14,
Smad2, Ube2m, Stard10, Tmem252, Entpd8, Cxcl13, Pld4, Nab2, Dedd, Tubb6, Cd209g, Gspt1, Cd24a, Gorasp2, Des, Acp7, Rasgef1b, Sh3bp5, Cd14, Ccdc124, Cited2, Eda2r, Ctla2a, Smtnl2, Mzt2,
Ttc17, Osbpl10, Bin1, Cd74, Tlcd4, Scn3b, Syde1, Muc20, Syndig1, Psmc3, Mpv17, Cldn7, H2-Aa, Tagln, Keap1, Csrp1, Jsrp1, D930028M14Rik, Serpine1, Cimip1, Rnase6, Mid1ip1, Plekho1, Pdgfb, Usp18,
Msgn1, Arpc4, Mrm3, Mt1, Tkfc, Haus8, Upk3a, Nudt21, Ilrun, Ccr2, Hspb8, Psmd7, Fkbp8, Tle5, H2-Oa, Sap30, 4930445N18Rik, Myf6, Aif1, Mbd3, Rttn, Gpr183, Stard3nl, Rpl5, Dnal4,
Cyba, Anxa4, Kcnq1, Sh3bgrl, Angptl7, Dcc, Trim63, Zfand2a, Ppp1r3c, Gmfg-ps, Spr, Dnah17, Nxph3, Plekha3, Gm11767, Slc4a4, Serpinb1a, Ruvbl2, Ptprc, Cd209f, Mgat1, Cd209a, Fkbp2, Pvr, Tapbp,
Smyd5, 4930569F06Rik, Myh11, Rrad, Wdr1, Snph, Hsd11b1, Msn, Cops7a

Gene list: MGS1388 Murine muscle 1d post treatment TLR4 agonist SE v control PBS treated GSE43373
Study: GSE43373
